Captopril_NCI-H2347
Homo sapiens, Harmonizome dataset Tahoe Therapeutics Tahoe 100M Perturbation Atlas

Captopril perturbation in NCI-H2347 cell line (Tahoe Therapeutics)

Set type: drug perturbation
Association: gene-drug perturbation associations by differential expression of gene following drug perturbation
Measurement: gene expression by RNA-seq

Increased expression (100):
ITGA2, ALCAM, HMGA1, NAMPT, DCBLD2, TOP2A, ELF3, ANXA5, HIF1A, ERO1A, MT2A, ASPH, ARRDC3, MBNL1, ERRFI1, UBA6, RNF145, ELL2, MYO6, NUP58, SLMAP, HSP90AA1, CAPN2, BHLHE40, AREG,
ZNF292, FNDC3B, GBE1, HSPA8, SPAG9, NCKAP1, RPS3, CTNNB1, RPL23, PTP4A2, NDRG1, AKAP13, ATP13A3, RPL5, RPS12, ANXA1, UPP1, RBPJ, BZW1, TBL1XR1, GPBP1, MSN, RPLP2, HNRNPA2B1, RPS8,
GOLGA4, MAP4K5, FXR1, SEC23A, CPNE8, CNBP, KTN1, RPL9, MAL2, MSMO1, DHX15, TMED2, SMC4, WSB1, RASA2, RPL17-C18orf32, MXD1, GPRC5A, BNIP3L, SLC38A1, B2M, PDIA6, ITCH, CCNG2, CD46,
HNRNPDL, CDC73, RACK1, STARD4, RNF19A, CALM2, VAPA, TFG, PNISR, PLOD2, FERMT2, ARL6IP1, PABPC1, NPEPPS, SACK1A, SQSTM1, RUNX1, NFKBIA, ITGB1, VMP1, PABPN1, RPS13, RPL7, ATP1B1, TNPO1

Decreased expression (100):
- TMSB10 (thymosin beta 10)
- FN1 (fibronectin 1)
- GAPDH (glyceraldehyde-3-phosphate dehydrogenase)
- ACTG1 (actin gamma 1)
- POTEF (POTE ankyrin domain family member F)
- HSPA5 (heat shock protein family A (Hsp70) member 5)
- FTH1 (ferritin heavy chain 1)
- IGFBP3 (insulin like growth factor binding protein 3)
- AHNAK (AHNAK nucleoprotein)
- RPL35A (ribosomal protein L35a)
- CANX (calnexin)
- LMO7 (LIM domain 7)
- LOC112694756 (uncharaterized LOC112694756)
- PARP14 (poly(ADP-ribose) polymerase family member 14)
- PLEC (plectin)
- EEF2 (eukaryotic translation elongation factor 2)
- MAP1B (microtubule associated protein 1B)
- KRT7 (keratin 7)
- H1-0 (H1.0 linker histone)
- GRB10 (growth factor receptor bound protein 10)
- GNAS (GNAS complex locus)
- TMSB4X (thymosin beta 4 X-linked)
- ARF1 (ARF GTPase 1)
- TPT1 (tumor protein, translationally-controlled 1)
- PPDPF (pancreatic progenitor cell differentiation and proliferation factor)
- FBXO32 (F-box protein 32)
- DSPP (dentin sialophosphoprotein)
- IFI16 (interferon gamma inducible protein 16)
- RRBP1 (ribosome binding protein 1)
- HNRNPU (heterogeneous nuclear ribonucleoprotein U)
- DDX60 (DExD/H-box helicase 60)
- KDM5B (lysine demethylase 5B)
- GOLGB1 (golgin B1)
- RPS19 (ribosomal protein S19)
- IFI27 (interferon alpha inducible protein 27)
- HLA-A (major histocompatibility complex, class I, A)
- RNF213 (ring finger protein 213)
- CD2AP (CD2 associated protein)
- RPL14 (ribosomal protein L14)
- RPLP1 (ribosomal protein lateral stalk subunit P1)
- TPM4 (tropomyosin 4)
- EGR1 (early growth response 1)
- CRABP2 (cellular retinoic acid binding protein 2)
- LMNA (lamin A/C)
- YBX1 (Y-box binding protein 1)
- IFITM3 (interferon induced transmembrane protein 3)
- MX1 (MX dynamin like GTPase 1)
- SDC4 (syndecan 4)
- MX2 (MX dynamin like GTPase 2)
- F3 (coagulation factor III, tissue factor)
- RAI14 (retinoic acid induced 14)
- SOX4 (SRY-box transcription factor 4)
- COPB2 (coat protein complex I subunit beta 2)
- CCND1 (cyclin D1)
- ZSWIM6 (zinc finger SWIM-type containing 6)
- ENO2 (enolase 2)
- CTSB (cathepsin B)
- ABL2 (ABL proto-oncogene 2, non-receptor tyrosine kinase)
- SVIL (supervillin)
- ZBTB20 (zinc finger and BTB domain containing 20)
- WASF2 (WASP family member 2)
- HSPB1 (heat shock protein family B (small) member 1)
- RPL8 (ribosomal protein L8)
- LY6E (lymphocyte antigen 6 family member E)
- KRT8 (keratin 8)
- RAD21 (RAD21 cohesin complex component)
- DDX60L (DExD/H-box 60 like)
- LAMB3 (laminin subunit beta 3)
- FTL (ferritin light chain)
- HDLBP (high density lipoprotein binding protein)
- MAP3K13 (mitogen-activated protein kinase kinase kinase 13)
- LAMC2 (laminin subunit gamma 2)
- KCNQ5 (potassium voltage-gated channel subfamily Q member 5)
- TSC22D2 (TSC22 domain family member 2)
- IFIT2 (interferon induced protein with tetratricopeptide repeats 2)
- CLTC (clathrin heavy chain)
- EPCAM (epithelial cell adhesion molecule)
- TAPBP (TAP binding protein)
- IFIT3 (interferon induced protein with tetratricopeptide repeats 3)
- RPL34 (ribosomal protein L34)
- SP100 (SP100 nuclear body protein)
- ACTN4 (actinin alpha 4)
- LPP (LIM domain containing preferred translocation partner in lipoma)
- LGALS3 (galectin 3)
- KDM3A (lysine demethylase 3A)
- POLR2A (RNA polymerase II subunit A)
- PGBD5 (piggyBac transposable element derived 5)
- UBR5 (ubiquitin protein ligase E3 component n-recognin 5)
- RPS20 (ribosomal protein S20)
- RPS14 (ribosomal protein S14)
- MYL6 (myosin light chain 6)
- BTN3A3 (butyrophilin subfamily 3 member A3)
- ETV6 (ETS variant transcription factor 6)
- SLC34A2 (solute carrier family 34 member 2)
- GNB1 (G protein subunit beta 1)
- TM4SF1 (transmembrane 4 L six family member 1)
- WARS1 (tryptophanyl-tRNA synthetase 1)
- TAX1BP1 (Tax1 binding protein 1)
- HMGB2 (high mobility group box 2)
- PFKFB4 (6-phosphofructo-2-kinase/fructose-2,6-biphosphatase 4)
